Set: BRD-K51461946
Species: Homo sapiens
Database: Harmonizome dataset LINCS L1000 CMAP Chemical Perturbation Consensus Signatures
Set type: small molecule perturbation
Association: gene-small molecule associations by differential expression of gene following small molecule perturbation
Measurement: gene expression by L1000 assay

Increased expression (287):
SLC66A2, SLC68A1, SPIDR, GTF3A, RFX2, HEYL, HGH1, URM1, TRMT61A, SLC17A4, LENEP, XRCC3, DPM2, ACBD4, MSLN, SHARPIN, CHPF, MRPL57, IBA57, SEMA3F, PKD2L1, RNF208, GNRH2, COQ4, CBX2,
PRKCG, SIL1, FAM174C, ZNF358, GPAA1, C10orf95, PPDPF, LMX1B, HACL2, FKBP8, ST7L, ART4, PTGER1, AGPAT2, SLC41A3, NRL, SIGLEC5, RAB11B, YJU2, MBL1P, TRIM29, SLC27A2, LILRA1, HYI, SH2B2,
HOXA3, AP5S1, WDR43, GREB1L, NECTIN1, TLE5, SMYD5, SH3GLB2, PNPO, CCDC51, ADGRE3, NEUROG1, BTBD2, ACSM1, TTC27, ABHD8, DBP, PRR34, GPR52, PDGFA, CCKBR, WNT8B, GLRA2, SSNA1, RPH3A,
FGFBP1, GAMT, BRD3, TSPY1, C2orf72, TNS4, NAA80, SOX21, MOB3B, ARFRP1, OASL, NEUROD6, VWA7, PLEKHJ1, GPX1, GTPBP3, PSORS1C2, TGIF2, MAPK4, MAP3K19, DDN, REXO4, GFER, PTPA, CLDN11,
ABO, HTR1A, SPN, TEX13B, GJD2, P3H3, MRPS11, CCDC85C, BBLN, SCN10A, FGF22, ZNF428, ZMAT4, SPOUT1, TTPA, NCLN, THEM6, TRABD, DRG2, CEND1, MIPEP, SORBS3, IRF2BP1, GRIN1, KCNS1,
TSSC4, P2RX3, DHRS12, BST2, PEX10, HCFC1R1, SYNPO, GJB3, PLA2G2E, FOXRED2, THOP1, ACOT8, PTGES2, TMEM259, MRPL28, TUSC2, ALDH3A1, RGS12, LAS1L, PILRA, OR2H1, HS6ST1, TTC22, EXOSC2, TACO1,
DDA1, ANAPC15, CENPB, LILRB3, P2RY6, DUX4L8, IL18BP, EXOSC5, IFIT3, POLR2E, CACFD1, ZNF444, HMHB1, DNAAF8, CHRNB2, LSM4, ATP1A3, OXT, TEX264, NEURL1, NHP2, TMPRSS5, SLC22A14, LILRB1, OR10H1,
ERI3, HS1BP3, PMS2P5, FGF21, TYRP1, MCAT, ARHGEF10, PRAMEF11, WDR18, DECR2, JMJD4, SIRT5, SAMD4B, TFEB, PDLIM1, PHLDA3, LILRA4, TNFRSF10C, IDUA, CHRM5, CYP27A1, SDC1, CDC42EP1, IKZF4, INO80B,
TBC1D22A, XAB2, TMEM160, SLC35F6, RAB3IL1, TOM1L2, ARSA, SURF2, BSG, ABR, PCIF1, SAP18, CNTN2, KCNIP2, GUCA1B, HR, TYMP, TIMM13, PRR7, ZFTRAF1, LCT, TSHZ2, OCA2, H1-0, NAGPA,
GPR32, ERN2, FBXL8, CLPP, POMT2, PYY2, GSDMD, SCNN1D, KRT6B, RNF220, SLC19A1, PACS2, MST1, CNN2, DCAKD, ABCA2, KCNQ2, DDX31, NBR2, FBXO2, ZFP36L1, KANK3, GJB4, UROS, CENPO,
POLRMT, CHST15, CIAPIN1, COMMD4, RHOD, BAIAP2, TRPM6, TAF6L, PI3, COX5A, TNFAIP2, QTRT1, KXD1, TMPRSS6, SRM, NSMF, IGF2-AS, FXN, SLC6A3, SLC35H1, IZUMO4, CACTIN, CNTFR, CYP4F2, AIMP2,
IFRD2, CD1B, ENDOG, TCF3, OXCT2, MMP17, OAS3, USP19, BABAM2, FGF6, LST1, TGFB1I1

Decreased expression (158):
MMP16, BTN2A1, EZH2, MBD4, MBTPS1, SLC35A1, MYO6, IGF2R, PUM1, MCM2, PLAAT1, ALAS1, BTN2A2, GSDMB, NXF2, TPST1, ACAP2, RCOR1, LGR5, FBXL5, MLF1, NUP205, UAP1, SLC25A36, TRPS1,
SEC24D, SERP1, CYLC1, ANKRD55, GEM, SNX2, KIF2A, SPG7, EXOC7, CWC25, RIT1, KIDINS220, TMEM255A, MFSD1, CCNT2, GPR17, APP, HIBCH, FYN, GRIA2, PHOX2A, TMSB15A, DRC9, TAF7, MFN1,
CHERP, EIF4A2, TOX3, ATAT1, THUMPD1, BUB1B, ALDH9A1, GRIK2, COPB1, GALNT11, DUSP14, TMEM248, ICMT, ST8SIA1, HDAC1, ZNF83, USO1, PPP2R5A, ELMO2, WLS, CALCOCO2, ESYT1, GNAT3, STX12, MSTN,
ZSWIM8, RAB33A, MBNL1, NDUFB2, IDH1, MED23, SCPEP1, MATCAP2, DHX29, LPAR2, LHFPL2, SF3B1, SRPK1, KAT6A, PRAME, ZCCHC8, JAK1, RAP1GAP, BLTP1, MOB4, ATP6V0E1, ST3GAL1, PRKAB1, TIMP4, BBS9,
MSX1, ZNF280A, ANKS1A, IST1, ECI2, ITM2A, AHCYL1, TGDS, PPFIA1, TBCB, BCAN, C14orf132, BZW1, MYLIP, CPT1A, ARHGAP17, DIP2C, PLCXD1, ZNF267, CRKL, ARHGEF2, BTN3A2, PCNX4, TNC, ARCN1,
STK26, CEACAM1, NT5E, MAPK1, RAF1, ZNF274, ZNF492, TVP23B, CSN1S1, GNL2, PLAGL2, EEF1AKMT3, KCND2, WDR59, ING2, HADHB, GALNT12, LGMN, ZFP36, COX8A, FNBP1L, ACO1, GLYR1, ANKRD17, HMGCR,
FGFR1, RNF11, NLRP1, CUL4B, EIF4H, JUN, ARG2, TOP2B
